Gene set: A549 CUDC-101 100NM 24H
Species: Homo sapiens
Database: Enrichr library Sciplex Drug Perturbation Signatures 2025
Set type: genes differentially expressed after treatment with a drug or compound
Resource: https://jaspar.elixir.no/

Up-regulated or higher (499):
ABCC1, ABCC2, ABHD15, ABL1, ABTB2, ABTB3, ACACA, ACAP2, ACBD6, ACLY, ACTN4, ADAM10, ADAM17, ADAMTS10, ADCY8, AFG2A, AGFG1, AGK, AHCTF1, AHI1, AHNAK2, AKAP11, AKR1B1, AKR1B10, AKR1C1,
AKR1C2, AKR1C3, AKR1E2, ALCAM, ALDH1A1, ALDH3A1, ANAPC5, ANKMY1, ANO10, ANXA1, ANXA2, ANXA4, AP2S1, AREG, ARHGAP11B, ARHGAP18, ARHGAP24, ARHGAP32, ARHGAP35, ARHGEF3, ARL4C, ARMC7, ARPC1B, ASPH, ASPM,
ATAD2, ATAD5, ATF7IP2, ATG10, ATL3, ATP1B1, ATXN10, AUTS2, B4GALT4, BABAM2, BCCIP, BICC1, BICDL1, BLM, BOD1L1, BPTF, BRCA1, BRIP1, BSG, BTBD2, CAB39, CAMK1D, CANX, CAPN2, CAPN7,
CAPZA2, CAPZB, CASK, CBX5, CCDC6, CCDC93, CD151, CD44, CD58, CDC27, CDC42BPA, CDC50A, CDK5RAP2, CDKAL1, CEACAM6, CELF1, CELSR1, CENPP, CEP112, CEP128, CEP152, CFDP1, CHD9, CKAP2, CLDN2,
CLMN, CLPB, CLTA, CNTN1, COL18A1, COPA, COQ8B, COX4I1, COX6A1, COX8A, CPLX2, CPNE4, CREM, CSE1L, CSGALNACT1, CSTF3, CTSA, CTSD, CTSL, CUL3, CXXC1, CYP24A1, CYP4F3, DAPK1, DCBLD2,
DCLK2, DDRGK1, DDX11, DEK, DENND1B, DENND6A, DESI2, DGAT1, DIAPH1, DIP2B, DKK1, DLGAP3, DMXL1, DMXL2, DNA2, DNAJC5, DNM3, DPP9, DPYD, DUSP5, EEF1B2, EGLN1, EIF3H, EIF4G1, EIF4G3,
ELF3, ELOVL5, ELOVL6, EP400, EPB41L5, EPC1, EPC2, EPS15L1, ERC2, EREG, EXOC4, EXOC6B, EYA4, FAM169A, FANCA, FAT1, FMNL2, FOXM1, GALNT1, GCLC, GCNT2, GCNT3, GJD3, GLI2, GMCL1,
GNB5, GPAT3, GPX2, GRB14, GSTP1, GTF2F1, GXYLT1, HECTD1, HERC4, HGD, HIBCH, HIF1A, HIPK2, HNF1B, HNRNPR, HNRNPUL1, HUWE1, IFRD2, IGF1R, IGF2BP1, IGF2BP3, IL6ST, INPP5A, INVS, IPO7,
IQCB1, ITFG1, ITGAV, ITM2B, ITPR2, JUP, KANK1, KANK2, KANSL1, KCTD1, KDM2A, KDM4C, KIAA0319L, KIAA1328, KNTC1, KPNA1, KRT18, KRT8, KTN1, L2HGDH, LAPTM4B, LATS1, LDHA, LDLR, LHFPL2,
LIN28B, LIN54, LMAN1, LOC112694756, LRBA, LRCH3, LY6E, LYRM2, MACF1, MAML2, MAML3, MAP4K5, MAPK14, MAPK9, MBD5, MCM4, MCM5, MCM6, MCM8, MDN1, MED27, METTL15, METTL26, MFF, MFSD6,
MGAT5, MGST1, MIB1, MKLN1, MMAB, MON2, MORC2, MPG, MRPS10, MRTFA, MSH3, MSH6, MTMR9, MTUS1, NAA25, NAP1L4, NBAS, NCALD, NCKAP1, NDUFA12, NDUFB7, NEBL, NEDD4, NEDD4L, NEDD9,
NEK4, NFKBIA, NHLRC2, NHS, NHSL1, NHSL3, NKAIN3, NLGN4Y, NPHP1, NPRL3, NR2C1, NR3C1, NR5A2, NR6A1, NRCAM, NRIP1, NSMAF, NUFIP2, NUMB, NUP155, ONECUT2, ORC5, OSGIN2, PARPBP, PCDH9,
PCDHB16, PDE7B, PDLIM5, PDSS2, PDXDC1, PERP, PEX26, PFAS, PHGDH, PI4KA, PIGT, PKM, PLA2G4A, PLEKHA7, PLOD2, PLPP1, PLPP5, POFUT3, POLA2, POLE, POLR2B, POLR2L, PPIB, PPIG, PPP1R15B,
PPP2R2A, PPP2R5E, PPP4R3B, PPP6R3, PRAG1, PRDX5, PRKCE, PROC, PRPF31, PSME3IP1, PSME4, PTBP1, PTBP3, PTGR1, PTGS2, PTMS, PTPN12, PTPN6, PTPRG, PUF60, PYGB, RAB22A, RABAC1, RABGAP1L, RAD21,
RAD51B, RAI14, RALGAPA1, RALGPS1, RANBP17, RANBP3, RARB, RBFOX3, RBM20, RBM25, RBPMS, RDH11, RDX, RERG, REV3L, RIPK2, RPL8, RPLP2, RPN1, RPS18, RPS21, RPS5, RPS6, RPS6KC1, RPTOR,
RSPH3, RSPO3, RTN3, S100A10, S100A4, S100A6, SATB2, SCD, SENP6, SERPINE1, SETBP1, SETD5, SHTN1, SIK3, SLC1A5, SLC25A21, SLC25A29, SLC35D2, SLC35F3, SLC39A1, SLC39A10, SLC7A11, SLC7A5, SLC9A7, SLIT3,
SMG5, SMYD3, SOAT2, SOCS4, SOS2, SPECC1, SPIDR, SPTBN1, SQLE, SREBF2, SRGAP2, SRPK1, SRRM2, SRSF7, SSBP4, ST13, STAG2, STX12, STX1A, SUPT4H1, SYBU, SYNE2, SYNJ2, SYT1, SYT17,
SYTL2, TAF2, TBC1D17, TBC1D4, TBC1D5, TCERG1, TCF12, TEAD1, TESC, TGFB1, TGFBI, TGOLN2, THSD4, THSD7A, TIMM50, TKT, TMCC1, TMEM115, TMEM135, TMEM65, TMSB4X, TMX1, TNFAIP8, TNPO3, TNS3,
TOP2B, TOR1AIP2, TPD52L1, TPM4, TRAF3, TRAM1, TRAP1, TSPO, TTC1, TUBA1C, TUFM, TXN2, UBASH3B, UBE2E2, UBE2G1, UBL4A, UBN2, UBR3, UGDH, URM1, USP34, USP37, USP42, VCAN, VGLL4,
VKORC1L1, VPS51, VSIG10, WDR72, WNK1, WWC2, WWOX, WWTR1, YAP1, YWHAB, ZBTB1, ZBTB7A, ZC3H3, ZDHHC20, ZFHX3, ZFYVE28, ZGRF1, ZMYND8, ZNF438, ZNF445, ZNF592, ZNF75A, ZNRF1, ZRANB3

Down-regulated or lower (500):
AATF ABCC3 ABCC4 ABI2 ABL2 ACAD10 ACTG1 ADGRA3 AGAP1 AGR2 AK1 AKAP12 AKAP13 AKT3 ANAPC11 ANAPC7 ANKIB1 ANKRD17 ANTXR1 ANXA7 AP1S3 AQR ARB2A ARFGEF3 ARHGAP26
ARHGAP42 ARHGEF28 ARID4B ARIH1 ARL15 ARPC2 ARRB1 ARTN ASAP1 ASH1L ASXL1 ATF6 ATP8B1 ATP9A ATRN ATXN2 ATXN3 BAIAP2L1 BCAS3 BCL2L1 BICRAL BIRC6 BLTP3A BLVRB BMPR1B
BRAF BRD10 BTG1 BTN3A3 C5 CA12 CACNA1D CACNA2D1 CAMKMT CCDC138 CCDC14 CCDC91 CCND1 CCND3 CCT4 CEP350 CHD6 CHD7 CLASP1 CLASP2 CLTC CMSS1 CNNM2 CNTNAP3B COBL
COG7 COL27A1 CP CRIM1 CRK CRTC3 CSNK1A1 CSNK2A2 CTBP2 CTPS2 CUX1 CYB5B CYBA DARS1 DCAF6 DCAF7 DCP1A DENND4A DENND5A DENND5B DHX9 DIP2C DNAJC7 DOCK5 DOCK9
DTNB DYM EARS2 ECPAS EEF1A1 EEF2K EIF2S1 EIF2S2 EIF3A EIF3D ELF2 ELMO1 EML4 ENSA EPB41 EPG5 EPS8 ESRRA ESYT2 ETFA EVA1C EXT1 FA2H FAF1 FAM107B
FAM168B FAM222B FARSB FBXL2 FBXO11 FBXO16 FBXO42 FBXW7 FCHSD2 FGA FGB FGFR1 FILIP1 FN1 FNBP4 FOXP1 FTH1 GALK2 GALNT11 GAPDH GARNL3 GATAD2B GCC2 GCLM GDNF
GFPT1 GMDS GNAI1 GNB1 GNE GOLGA2 GOLGA8B GPATCH8 GPC1 GPCPD1 GPHN GPRC5A GRAMD1A GYS1 HACD2 HAVCR1 HDAC2 HDAC9 HDLBP HEATR5A HIP1 HM13 HNRNPC HNRNPL HSP90B1
HSPA4 HSPA9 HSPD1 ICE2 IGFBP3 IGFBP4 IKBKB IL1R1 ILKAP IMMP2L IQCE IRS2 ITFG2 ITGB1 JMJD1C KANTR KAT6B KCMF1 KCTD20 KIF13B KIF14 KIFC3 KLC1 KLF13 KMT2A
KPNA4 KPNA6 KRT81 KYNU LARGE1 LARP1B LASP1 LIMCH1 LIMD1 LLGL2 LPGAT1 LRMDA LRRFIP2 LUC7L MAP3K20 MAPK6 MARK3 MB21D2 MBTD1 MDM2 MED13 MED15 MEGF9 METTL16 MICU1
MINK1 MKI67 MLLT3 MLPH MORF4L1 MPRIP MPZL1 MRPL13 MRPS34 MSI2 MTCH2 MTDH MTMR12 MUC5B MYO10 MYO1B MYO1E MYO9A NAA15 NAP1L1 NAV1 NBEA NCAPD2 NCOA3 NCOR1
NDUFAF6 NECTIN2 NEO1 NFAT5 NFATC3 NFE2L1 NFX1 NIPSNAP2 NPC1 NQO1 NR1D2 NRDC NRF1 NSMCE2 NT5C2 NTN4 NUCKS1 NUP98 OPA3 OPHN1 OSBP OSBPL10 OTUD7B P4HB PABPC1
PAFAH1B1 PAN3 PARD3B PARN PARP4 PCED1B PCGF5 PCM1 PDE10A PDE3A PDE4D PDE7A PDE8A PDLIM1 PDZD8 PER2 PEX14 PHACTR2 PHC3 PHF21A PHLPP1 PIR PKP4 PLAAT3 PLCB1
PLCH1 PLEC PLEKHA5 PLEKHG2 PLIN3 PMEPA1 PNPT1 POLR1A POU2F1 PPM1G PPP1R12B PRKCA PRPF3 PSD3 PSEN1 PSMD5 PTCD3 PTK2 PTP4A2 PTPN3 PTPN9 PTPRF PTPRJ PUS7 RAB11FIP3
RAB1A RAB2A RAB6A RALGAPA2 RAP1GAP2 RAPGEF1 RB1CC1 RBM33 RBM6 RCOR1 RERE RHOBTB1 RHPN2 RILPL1 RMND5A RNF145 RNF169 RNF19A RNF213 RORA RPAP2 RPL12 RPL13A RPL18 RPL19
RPL29 RPL32 RPL37A RPL38 RPL5 RPS10 RPS11 RPS14 RPS6KA3 RPSA RRBP1 RSF1 RSL1D1 RUFY2 SAMD8 SCAF11 SCAF8 SCRN1 SEMA3C SEMA4B SEPTIN6 SERBP1 SERINC5 SERPINA2 SETD7
SETX SF3B1 SFTPA2 SFXN5 SH3D19 SHLD1 SINHCAF SIPA1L3 SKIL SLC12A2 SLC22A23 SLC22A3 SLC23A1 SLC25A2 SLC25A3 SLC2A3 SLC6A6 SLF1 SLK SLTM SMAD2 SMARCC1 SMURF1 SNX14 SPG11
SPRED1 SQSTM1 SRBD1 SRPK2 SSH2 ST3GAL2 ST3GAL5 ST6GAL2 ST8SIA4 STRBP SUCLG2 SVIL SYAP1 SYNRG TAF1 TALDO1 TANC2 TANGO6 TBC1D1 TBCE TBL1X TBL1XR1 TCF7L2 TENT4B TFDP2
TFPI TGIF1 THADA THRB TJP1 TLE1 TLK1 TLN1 TM9SF3 TMEM120B TMEM87A TMOD3 TNFRSF10B TNPO1 TNRC6B TOP2A TOP3A TPD52 TPRG1 TRAPPC9 TRIM9 TRPM7 TSG101 TTC17 TUBA1B
TUBB4B TUBGCP5 TUT4 UBAP2 UBB UBE2D2 UBE2R2 UBE2Z UBE3A UBE3C UNC13B UPF3B UQCC1 USP14 USP36 USP8 UTP6 VCL VEZT VMP1 VPS35L VPS53 WAPL WDFY3 WDR20
WDR43 WSB1 WWP1 WWP2 XIAP XPO7 XRN1 XRN2 XXYLT1 YIPF4 YWHAQ YY1 ZBTB20 ZCCHC7 ZDHHC17 ZFAND6 ZMAT4 ZNF207 ZNF518A ZNF609 ZNF644 ZNF652 ZNF710 ZNRF3 ZSWIM6
